Evolutionarily-Conserved Wnt3 Sp5 Hydra GSE121317 6
Homo sapiens, Enrichr library RNAseq Automatic GEO Signatures Human

Study: GSE121317
Set type: genes differentially expressed between conditions of a GEO RNA-seq study

Up-regulated or higher (250):
JUP RABL2B TARBP1 SLC16A14 IKZF4 BRD8 ADPRM PLA2G4C STS HBG2 AKAP3 ZBTB48 H2BC12 AGBL5 FEZ1 DEPDC1 RAD51B DNAH3 RNF157 ALG9 RP1-27O5.3 PDX1 RP11-844P9.2 PSMD10 PLCL1
SEC23B H4C14 SLC26A2 SLC35F1 IQCK HAP1 HJURP GLA LCA5L FOS F11R TEX19 PDXP ARID4A CCR4 IRGQ H4C8 PTGS2 BBS4 COXFA4L3 PPP2R3C CBX3P2 CBY1 TSGA10 GLRB
SCAND3 CYP2R1 PALB2 CYB561A3 ALDH6A1 AMN1 CH17-472G23.4 SYN1 KDM7A PCDH17 C17orf58 PLK4 USP54 CITED1 FOSB SAMD12 ZNF624 EPM2A PRDM2 DDAH1 PRIM1 SLC25A42 TEX14 PCDH10 C17orf75
TPH2 SLC25A40 UBXN4 IFT80 FILIP1L TULP3 GALNT16 H1-2 CCDC180 GNL1 TXLNB LBH PLEK AHI1 ZNF658B BRCA1 NPL SEPSECS DCAF8 KLHL3 TMEM267 SLC39A9 LIMA1 FAM227A DIP2C-AS1
STRIP2 EGR1 EPB41L4A POPDC1 PNP MITF BARHL2 DPY19L2P2 ERO1B DMXL1 NATD1 ACBD7 KIFAP3 ZNF449 KLHL24 ARHGEF6 H3C14 TRAFD1 RGS2 LPXN RP1-34B20.21 CDNF P4HA1 CTTNBP2NL H2BC26
KLC4 AC004381.6 TRDMT1 CEACAM22P LCA5 H2AC6 TSPYL4 EPHX4 COG7 IRF2BP1 H2BC18 RP11-10O17.1 TRIM5 FAM153B IP6K1 POLA2 MAK USP30 GTF2IP4 CREB3L1 COL26A1 DNAJC18 H2BC15 SLX4 ING3
POU4F1 SHROOM3 RUSF1 FADS1 MGAM TMED8 DTL ADPRS ANKRD1 CPSF4 SLC25A48 PPP1R15A ENOX2 AC240274.1 ZER1 HMMR SPICE1 H2BC11 BMERB1 CPEB4 SCAMP5 KIAA2012 MXD1 CCT6B DHRS2
ZNF704 HIRIP3 RP11-1280N14.3 CREG1 GYG1 RECQL FAM117A RP1-152L7.5 CTD-3138B18.4 C22orf46P TTC21A FNDC1 ATP6AP1L CYB5D1 GEM MED9 CGREF1 USP11 ZSWIM8 IQCC PAN2 CRY1 RPL3L RUMY4 CNTNAP2
PIM2 H3C15 RIMS1 ZNF333 HMOX1 GTF2B ARRDC3 METTL25B H3C10 CFAP119 CYSTM1 TUBBP5 FHL2 SORL1 ZNF519 LNP1 ETV7 LRRTM2 NUDT6 DNAJB4 SULT1A4 ULK2 RP5-994D16.12 HEXIM1 ERCC1
RDH11 ARRDC4 TNFSF13 RBBP9 H2BC5 RWDD2B EPS8 ACOT13 STXBP5 GOLGA8A ADGRF3 PPM1L ABCA5 ACSBG1 NEU1 NRIP3 CFAP418 RAB24 EMC3-AS1 NOCT TM6SF1 GPANK1 CEACAMP10 CFAP43 LONRF2

Down-regulated or lower (250):
ABHD11, ADAMTS3, ADCK2, ALDOA, ARHGEF2, ARHGEF25, ARID3B, ARL4C, ATF5, ATXN7L3, AUTS2, AXIN2, BAHD1, BCL2L2, BCOR, BMI1, BRAT1, BRPF3, C11orf68, CADM4, CAND2, CAPN1, CARD10, CASKIN2, CASP3,
CBX2, CBX3, CCDC8, CCNQ, CD276, CD99L2, CDKN1A, CEMIP2, CENPB, CERK, CH17-64J14.4, CHD3, CKAP4, CLN6, CNDP2, COL2A1, COL6A1, CORO1B, CPNE2, CSNK2A2, CTNNA1, CTNNB1, CTSB, CUL7, CXADR,
CYB5R1, CYFIP2, DBN1, DCAF6, DKK1, DOCK11, DUSP3, DUSP9, DYNLL2, EFNA1, ERF, ETS2, FAH, FAM3C, FBXO41, FHIP2B, FKBP9, FLOT1, FOXJ2, FPGS, FSTL1, FZD10, GATA6, GDF11, GDI1,
GGNBP2, GNAI1, GNAI2, GRAMD1A, GRB10, GRK6, GSE1, GYG2, HDDC2, HDHD3, HELZ2, HEY1, HIF1A, HK1, HNRNPDL, HOXA13, HOXA9, HOXB6, HOXD13, IBA57, ID2, IGSF8, INIP, INPPL1, INTS6,
ISYNA1, ITGB1, ITM2C, JAK1, KANK2, KBTBD2, KCTD11, KCTD15, KHNYN, KLF11, KLF12, KMT5A, KREMEN1, LDB1, LMAN1, LMF2, LMO7, LRFN1, LRRC42, LSM14B, LSS, LY6E, MAGED2, MAP1A, MAP1S,
MAPK11, MAPK12, MARCHF9, METAP1, MEX3D, MFGE8, MGAT1, MIDN, MOCOS, MOV10, MSL1, MSX1, MSX2, MYADM, MYO10, NACC1, NBEAL2, NFATC4, NHSL3, NKD1, NLGN2, NPEPPS, NPHP3, NRP1, NT5C2,
OGFR, PABIR2, PARD3, PBDC1, PBX2, PCYOX1, PDLIM1, PDXDC1, PEA15, PGAP6, PGGHG, PHF10, PLOD1, PLXNB2, PMAIP1, PNMA2, POGK, PPP1CA, PRMT2IP, PRSS23, PTGR3, QPRT, RAB15, RBCK1, RCOR3,
RFLNB, RHOC, RHPN2, RNF138, RNF43, RRBP1, RRM2B, RTL8A, RTL8B, RUSC1, SALL2, SAMD11, SCYL1, SEC23A, SELENON, SEMA4C, SEPTIN9, SET, SH3BP1, SH3GLB2, SHLD2, SIN3A, SIX1, SIX4, SLC12A4,
SLC37A4, SLC38A2, SLC3A2, SLC7A8, SLITRK5, SMARCC2, SMPD1, SOX12, SP1, SP3, SPIRE2, STMN3, SV2A, TARS3, TBX3, TCAF1, TCF7, TMEM164, TMEM201, TMEM63C, TPM2, TPM4, TRAF4, TRIM3, TSC22D4,
TSHZ1, TSHZ3, TSPAN17, TTLL12, UAP1L1, UBL4A, UBQLN2, UBQLN4, UBTF, UNC119, USB1, USP22, VANGL2, VIM, XKR8, ZC3H4, ZIC2, ZNF385A, ZNF467, ZNF503, ZNF514, ZNF592, ZNF641, ZNF703, ZNRF3
